Organism: Rattus norvegicus
Source: Enrichr library DrugMatrix
Set type: genes differentially expressed in rat or human cells and tissues after a compound
Resource: https://ntp.niehs.nih.gov/drugmatrix/

Up-regulated or higher (360):
Acaa1b, Acadvl, Acsl4, Acyp1, Adora3, Adss2, Aif1, Akr1a1, Akr1b15, Akr7a3, Alpk3, Ap2m1, Araf, Arf4, Arid2, Asic3, Asxl1, Atp5f1a, Atp5mc1, Atp5mc2, Atp5mc3, Atp5pb, Atp5po, Atp6ap2, B3galnt1,
Baat, Babam2, Banf1, Baz1b, Bcap31, Bok, Bsg, Btg2, C18h18orf32, C1h11orf58, C1qbp, Calm2, Calm3, Capn15, Cavin3, Ccdc12, Ccl2, Cd63, Cd74, Cdc42, Cdk20, Cdkn2c, Cdv3l1, Chmp5, Chst10,
Ciapin1, Cib1, Cisd3, Clcn1, Cltrn, Cog4, Copz1, Coq7, Cox10, Cox18, Cox5a, Cryab, Csde1, Ctdsp1, Ctsh, Ctsl, Cx3cl1, Dapk1, Dcn, Ddc, Ddit4l, Dnajc15, Dnajc9, Dus1l, Dusp2,
Dusp7, Eif4a1, Eln, Emc2, Emc3, Ephx1, Ephx2, Erp29, Faap24, Fads1, Fars2, Fbln5, Fcgrt, Flna, Foxa3, Fxyd2, G0s2, Gadd45a, Gars1, Gclm, Gem, Gfm1, Ghdc, Glod5, Glyatl2,
Gnb1, Gng13, Gpx2, Grhpr, Grpel2, Gsr, Gss, Gsta3, Gstp1, Gstt3, Guk1, H1f0, Haao, Haus4, Hcfc1r1, Hddc3, HIST1H4B, Hmga2, Hmgb2, Hrg, Hspa8, Hspbp1, Iah1, Ibsp, Id3,
Idh3g, Inhbe, Inmt, Irf2bpl, Isyna1, Jun, Katnbl1, Kcna2, Khk, Kmt2b, Kti12, Lage3, Lamtor1, Laptm4b, Ldha, Lgals3bp, LOC100125365, LOC302085, Lrp2, Lrpap1, Lsm5, Ltbp4, Lypla2, Mag, Mccc1,
Mcee, Me1, Med1, Mgat3, Mgp, Micos10, Mif, Minpp1, Mllt6, Mlycd, Mmp2, Mpc1, Mrfap1, Mrpl15, Mrpl41, Mrps24, Mrps30, Mrps33, Mrps5, Msmo1, Mterf4, Nat8f3, Naxe, Ndufa3, Ndufa5,
Ndufaf8, Ndufb11, Ndufb5, Ndufb8, Ndufs7, Nid2, Nipsnap1, Nlgn2, Nme2, Npc2, Nprl2, Nptxr, Nr1h4, Nrep, Nxt1, Odc1, Osgin1, Pabir1, Papss1, Park7, Paxx, Pbld1, Pccb, Pck1, Pcsk7,
Pdzd11, Pecr, Pfdn1, Pgam1, Pgap6, Pitpnb, Pkd2, Pkig, Pklr, Pld2, Plin3, Plpp3, Plpp6, Pmp22, Pmvk, Pnrc1, Pola2, Polr1h, Popdc2, Ppargc1a, Ppfia4, Ppp4r3a, Prc1, Prdx1, Prdx2,
Prelid1, Prkra, Prodh2, Prps1, Prpsap2, Prss8, Psma2, Psmb3, Psmb7, Psmc2, Psmc4, Psmd11, Psmd13, Puf60, Pum2, Pyroxd2, Rab11a, Rab29, Rai14, Rapgef5, Rarres2, Rbm39, Rbp1, Ren, Retsat,
Rexo2, RGD1561181, RGD1564906, RGD1565157, RGD1565889, Rheb, Rhoc, Rmnd5a, Rnf128, Rnpep, Rpl32, Rpl39, Rps15, Rps17, Rps5, Rps6, Rrp7a, S100a1, S100a4, Sap18, Sar1b, Sars1, Sc5d, Scn4a, Sctr,
Sdhb, Sec31a, Selenof, Selenop, Serp1, Serpini2, Sert1, Sf3b2, Shmt2, Slc14a1, Slc17a5, Slc22a2, Slc25a25, Slc25a45, Slc28a1, Slc29a3, Slc3a1, Slpi, Smad5, Smagp, Smc3, Smim8, Sms, Snrnp27, Snw1,
Snx3, Sod1, Sparc, Srsf5, Ssna1, St3gal5, St3gal6, Stmn1, Stradb, Dst, Swi5, Tacr1, Taf4, Tagln, Tagln2, Taldo1, Tbca, Tceal9, Tcp1, Tent4b, Tepsin, Tff3, Tgm2, Thap4, Timm17a,
Tle5, Tmem252, Tmem256, Tmem50a, Tmpo, Tnc, Tnf, Tnfrsf12a, Tnfsf12, Tomm22, Tpd52l2, Tpm2, Tpt1, Triobp, Tsc22d1, Tst, Tuba1b, Tubb4b, Tubb5, Txn1, Txnip, Ubqln4, Urod, Usp2, Usp21,
Usp5, Vdac2, Vps25, Vps51, Wdr36, Wdr83os, Wsb2, Zc3h15-ps3, Zfp36, Zfp36l1

Down-regulated or lower (240):
C10h5orf15, UGT1A6, Dmgdh, Slco1a8, Ankrd13c, Nnt, Lyz2, Agxt2, Tmed2, Acy1, Fibp, Slc25a30, Rpl21, Rpl10, Rps8, Sccpdh, Dstn, Cltc, Rps19, Adra1b, Rbis, Eci3, Rin2, Ces1c, Creg1,
Acadm, Slc25a10, Canx, Hbp1, Sdhd, Mrpl28, Nherf1, Tmed10, Msrb1, Rpl12, Aldh6a1, Son, Gclc, Clp1, Tgoln2, Bzw2, Ugdh, Gpm6a, Cndp1, Rpsa, Egf, Spp2, Slc38a2, Itm2c, Xpo1,
Gatm, LOC690109, Pfdn5, Apcs, Tmlhe, Arl1, Rpl23, Sult1c2a, Ldhb, Cmpk1, Abca2, Auh, Slc7a12, Etfb, Ipmk, Kiaa1191, Aadat, Ccng1, Ppp1cc, Pdcd6ip, Ethe1, Ldhal1, Ddx6, Amfr, LOC103690178,
Arl2bp, Eef1b2, Dpp4, Ppp1ca, Mtch2, Hdac6, Acaa2, Ccni, Slc35b4, Bnip3l, Acsm2, Cotl1, Acss2, Col4a1, Dohh, Ncbp1, Eif2s1, Rpl35a, Acta2, Adh1c, Rtl8a, Sdf4, Anpep, Bkgd, Rab11fip3,
Cstb, Pnp, Dpp7, Tomm20, Ndrg1, Echdc2, Slco1a1, Aspg, Srsf11, Sdf2l1, Uba2, Bckdhb, Clta, Nap1l4, Sephs1, Cisd1, Ptpn23, Ppp1cb, Ca2, Ggh, Ccn2, Ptcd3, Gdi2, Rexo4, Cycs,
Sypl1, Snapin, Xylb, Dnpep, Ndfip1, Fahd2a, Cops9, Ube2r2, Vegfa, Rps11, Nit1, Pdia3, Mgst1, Arf5, Cpq, Mtarc2, Epcam, Cyp4a8, Tm9sf2, Srrm2, Atp5mf, Immt, Hsbp1, Strip1, Lamtor3,
Hsd11b2, Ak2, Psph, Pdk2, Cdc50a, Lamtor2, Dcxr, Tpp1, Mrps7, Adi1, Apoe, Lactb2, Tmbim6, Mxd4, Hnrnpk, Gabarap, Cmbl, Nptn, Nop10, Prph, Sesn1, Hao2, Bri3, Tns1, Coro7,
Gsta2, Kdelr1, Fbxo22, Spata7, Cpt1a, Slc6a8, Ybx1, Ywhah, Hspe1, Gpx3, Umod, Uqcrh, Cops4, Uso1, Cela1, Pah, LOC100910973, Rps7-ps20, Fmo3, Atp6v1h, Lamp1, Zfyve21, Hadh, Upb1, Psmb4,
Rack1, Cul3, Fam120a, Ahcy, Hmgb1, Cyb5a, Myh9, Dnttip2, Rab11b, Got2, Cyp2e1, Chchd3, Glul, Naxd, Chpt1, Fth1, Acadl, Plekhb2, Igfbp3, Ugp2, Dnaja2, Slc38a3, Pacc1, Nudt4, Kgd4,
Atp5f1c, Ninj1, Abcb10, Fbxw5, Pacsin2, Rab5if, Slc37a4, Kat2b, Pgrmc1, Chkb, Wwc2, Gatad1, Ufsp2, Cnot8, Mpp1

Gene list: Azathioprine-20 mg/kg in Corn Oil-Rat-Kidney-1d
